# KANSL1

Organism: Homo sapiens
Source: CM4AI KOLF21J CRISPRi Gene Perturbation Atlas, Harmonizome

Up-regulated genes (257):
ACOT1 ADAT3 AFP AGBL1 AJM1 AKAP14 ALDH5A1 ANAPC7 ANGEL2 ANGPT4 ANGPTL7 APLN APOBEC3D ARHGAP22 ARHGAP42 ASB17 AVPI1 B3GNT8 BANF1 BANF2 BAX BNC1 BOD1 C1orf226 C1QTNF1
C3orf70 C4orf54 C9orf43 CACNA2D4 CALCA CAMK1G CAMK2N2 CAPN11 CAPN9 CBFB CCDC121 CCDC138 CCDC183 CCDC74B CCN5 CD300LF CD96 CDH2 CFAP90 CHAC2 CHRD CHRFAM7A CHST12 CHST13 CLEC11A
CLEC18B CNDP1 CNNM1 CNR2 COL6A6 CORT CRHR1 CSF1 CXCR4 CYP26A1 CYP2J2 CYP3A43 DBI DCLK3 DDX59 DEFB131B DLEC1 DMP1 DNASE1L2 DNASE2 DPF3 DRD3 DSEL DUSP10 DYNC1LI1
EEF1A1 EEF1AKMT4 EIF4E1B EPHA10 ERFL EXTL1 FAM131C FAM221B FAM43B FBXO6 FCGBP FCRL5 FCSK FDFT1 FEM1A FGF4 FOXC1 FOXJ1 FPR3 FZD1 GABRA1 GAGE10 GJA1 GJB5 GLIPR1L2
GMCL2 GMFG GNG8 GPR171 GPR68 GPR78 GPRC6A GPS1 GPT2 GRIN3B GUCY2D HLA-DRA HNRNPUL2 HS3ST6 HSPA1L IFI16 IFI6 IFRD1 IL6 INHA INHBC INSC ISL1 KAT8 KCNK10
KCNK9 KCNS1 KIF19 KLK13 LBR LIPH LOC122526780 LRRC32 LRRC4C MAGEC3 MAP3K21 MARCO MEIG1 MEIKIN MESP2 MRC1 MRFAP1 MRPL19 MRPL32 MS4A15 MSX1 MVP MYH2 MYL3 MYL5
MYL7 MYLK2 NAT2 NBPF14 NGEF NIBAN3 NKPD1 NLE1 NUDT9 NWD1 OOSP1 OOSP3 OPRM1 OR13G1 OR2A42 OR56A1 OR56A4 OR9A2 OVCH1 OXER1 P2RX1 PAK2 PAPSS2 PCDHGB5 PDCL2
PEAR1 PFKFB2 PLAC8 PLCXD3 POLG PRR29 PRTN3 PSAT1 PSG8 PTGDR PTGER3 PTH PVRIG PXDC1 RASL11A RASSF6 RBM24 RBM44 REC114 RGPD5 RGS3 RPL34 RPL8 RPS13 RPS29
S1PR2 SCN10A SCNN1D SEPSECS SERTM1 SGSH SH2D6 SH2D7 SHISAL2A SKOR2 SLC46A2 SLC4A1 SLC67A1 SMIM11 SP140L SPAG6 SPATA22 SPDEF SPINDOC SRSF3 STRIP2 STX19 STXBP1 SULT1A3 SYNE3
SYNGR4 TAL2 TDRD1 THPO THSD8 TIPRL TMEM100 TMEM123 TMEM191C TMEM72 TMEM82 TMOD1 TRNT1 TRPM8 TTBK1 TZMP1 UBE2M UNC13C USP50 VSIR VSTM2L VSX2 WNT9A XBP1 YBX1
ZBTB12 ZBTB47 ZIC4 ZNF343 ZNF354B ZNF471 ZYX
